Organism: Homo sapiens
Source: Harmonizome dataset NIBR DRUG-seq U2OS MoA Box Gene Expression Profiles
Set type: drug perturbation
Association: gene-drug perturbation associations by differential expression of gene following drug perturbation
Measurement: gene expression by RNA-seq

Increased expression (3):
KRTAP2-3, KRT81, HCFC1R1

Decreased expression (7):
DDIT4 HAPLN1 ECM1 ICE1 GLRX TCF7L1 APOBEC3B

Gene set: AC-42-LW33_1uM
Dose=1uM, (S)-3-[4-(4-chloro-phenoxy)-phenyl]-1-(2-methanesulfonyl-ethyl)-4-(3-trifluoromethyl-phenyl)-imidazolidin-2-one (Novartis, 44517931)
Link: https://pubchem.ncbi.nlm.nih.gov/compound/44517931
